# Perturb_15102_KD_SREBF2_SRP385600

Organism: Homo sapiens
Source: Harmonizome dataset PerturbAtlas Signatures of Differentially Expressed Genes for Gene Perturbations
Set type: gene perturbation
Association: gene-gene perturbation associations by differential expression of gene A following perturbation of gene B
Measurement: gene expression by RNA-seq

KD perturbation targeting SREBF2 in Primary Endothlelial Cell cell (Study accession: SRP385600) (PerturbAtlas)

Increased expression (59):
FSCN1 MARCHF7 SRFBP1 SLC25A34 CCN2 ATG9B MAX PROX2 KMO TRIM59 PLCE1 SLC3A1 TGM2 ZC2HC1C EFHC1 COPG2 AFG3L2 NCAPG RNF213 MALSU1 JSRP1 TBPL1 ZFP36L2 GPRC5B FSIP1
BGN TM6SF1 TSR1 POLR2B APC2 SIK2 GLRX2 MLF2 IFT80 FAM120AOS KRT8 BBOF1 DIS3 BMP4 PCNT RHOC COL8A1 IKBKG LGALS2 CAVIN2 LAMC1 NUDCD1 TEX10 FYRD1 CCDC66
ZNF575 IRAK1BP1 LIG3 ST3GAL6 CMTM7 PHKG1 GCNT1 FAM219B PAQR3

Decreased expression (63):
FGF14, RAB43, ABI2, SGSM1, PSMG4, MTBP, AGK, CHKA, CFAP410, CYREN, RELL2, MMP1, MCF2L2, GFM1, KRT17, MS4A2, EVA1B, PDK2, NFE2L3, UBE2N, GJD3, AKAP12, PNCK, RTRAF, TSTD2,
LOC122455342, CBR4, DXO, KANK3, ACSM1, WDR90, GCA, SPSB3, CPM, LYRM2, SLC19A1, SQSTM1, CDCA3, NDUFA3, TBC1D22B, NPB, RGL4, MUS81, MMP24, TUBA1C, CIRBP, FARP2, BOP1, EPHX4, TRABD2A,
L3MBTL2, ZNF627, C22orf23, CRABP1, FAS, FAM228B, NCOA3, KRI1, TSC2, TSPAN18, COL4A1, ACAP3, PCBP2
